Organism: Homo sapiens
Source: Enrichr library LINCS L1000 Chem Pert
Set type: genes differentially expressed after treatment with a drug or compound
Resource: https://clue.io/

Up-regulated or higher (41):
PGM1, ARID5B, UBTD1, EPOR, ADAMTS8, PCM1, DPYSL4, AAK1, ETV5, DNTTIP2, APBA1, NUFIP1, TRPV6, SLC14A2, HSPH1, SEPTIN6, PHKB, HTR2C, ALOX5AP, C1orf35, SEC22B, HMGN2, GLUD2, CIZ1, APOC1,
CYP51A1, CACNA1I, NALF2, CISH, BCL7A, FOXJ3, HLX, DAPK1, APOE, HTR3A, ADRB3, ARFIP1, ATP5PO, ADH5, CYP1A2, DISC1

Down-regulated or lower (43):
- ABR (ABR activator of RhoGEF and GTPase)
- ACYP2 (acylphosphatase 2)
- AGO2 (argonaute RISC catalytic component 2)
- ALDH18A1 (aldehyde dehydrogenase 18 family member A1)
- ALDH9A1 (aldehyde dehydrogenase 9 family member A1)
- ANKRA2 (ankyrin repeat family A member 2)
- AQP1 (aquaporin 1 (Colton blood group))
- ASGR2 (asialoglycoprotein receptor 2)
- ATP2A3 (ATPase sarcoplasmic/endoplasmic reticulum Ca2+ transporting 3)
- BAX (BCL2 associated X, apoptosis regulator)
- BCAT2 (branched chain amino acid transaminase 2)
- BNC2 (basonuclin zinc finger protein 2)
- BZW1 (basic leucine zipper and W2 domains 1)
- CARMIL1 (capping protein regulator and myosin 1 linker 1)
- CD93 (CD93 molecule)
- CEP76 (centrosomal protein 76)
- DDX28 (DEAD-box helicase 28)
- DLGAP4 (DLG associated protein 4)
- DPT (dermatopontin)
- EXOSC4 (exosome component 4)
- FOXG1 (forkhead box G1)
- HADHA (hydroxyacyl-CoA dehydrogenase trifunctional multienzyme complex subunit alpha)
- IGFALS (insulin like growth factor binding protein acid labile subunit)
- KCND3 (potassium voltage-gated channel subfamily D member 3)
- KCNK5 (potassium two pore domain channel subfamily K member 5)
- KNG1 (kininogen 1)
- KNL1 (kinetochore scaffold 1)
- LAMB4 (laminin subunit beta 4)
- LDAH (lipid droplet associated hydrolase)
- LSM14A (LSM14A mRNA processing body assembly factor)
- MPZL1 (myelin protein zero like 1)
- OPRM1 (opioid receptor mu 1)
- PPCDC (phosphopantothenoylcysteine decarboxylase)
- PPFIBP2 (PPFIB scaffold protein 2)
- PRKD3 (protein kinase D3)
- SLC26A1 (solute carrier family 26 member 1)
- TBPL1 (TATA-box binding protein like 1)
- TCP10L3 (t-complex 10 like 3 (pseudogene))
- TMT1A (thiol methyltransferase 1A)
- VIPAS39 (VPS33B interacting protein, apical-basolateral polarity regulator, spe-39 homolog)
- ZWILCH (zwilch kinetochore protein)
- ZXDB (zinc finger X-linked duplicated B)
- ZXDC (ZXD family zinc finger C)

Gene set: CPC015 A375 6H-betamethasone-10.0
